Organism: Mus musculus
Source: Enrichr library SysMyo Muscle Gene Sets
Set type: genes differentially expressed in disease samples or models against controls
Resource: http://sys-myo.rhcloud.com/

Up-regulated or higher (31):
- Tfrc (transferrin receptor)
- Id1 (inhibitor of DNA binding 1, HLH protein)
- Uqcr10 (ubiquinol-cytochrome c reductase, complex III subunit X)
- Cyfip2 (cytoplasmic FMR1 interacting protein 2)
- Slc27a1 (solute carrier family 27 (fatty acid transporter), member 1)
- Pkia (protein kinase inhibitor, alpha)
- Ndrg4 (N-myc downstream regulated gene 4)
- Prdx2 (peroxiredoxin 2)
- Cited4 (Cbp/p300-interacting transactivator, with Glu/Asp-rich carboxy-terminal domain, 4)
- Lgr6 (leucine-rich repeat-containing G protein-coupled receptor 6)
- Gadd45gip1 (growth arrest and DNA-damage-inducible, gamma interacting protein 1)
- Prxl2b (peroxiredoxin like 2B)
- Rps4l (ribosomal protein S4-like)
- Lmntd1 (lamin tail domain containing 1)
- Acot1 (acyl-CoA thioesterase 1)
- Prkaa2 (protein kinase, AMP-activated, alpha 2 catalytic subunit)
- Mrpl55 (mitochondrial ribosomal protein L55)
- Obscn (obscurin, cytoskeletal calmodulin and titin-interacting RhoGEF)
- Ldah (lipid droplet associated hydrolase)
- Ctsf (cathepsin F)
- Nppb (natriuretic peptide type B)
- Fbp2 (fructose bisphosphatase 2)
- Pttg1 (pituitary tumor-transforming gene 1)
- Sgk1 (serum/glucocorticoid regulated kinase 1)
- Tuba8 (tubulin, alpha 8)
- Il15 (interleukin 15)
- Colec11 (collectin sub-family member 11)
- Armh4 (armadillo-like helical domain containing 4)
- Hmgcs2 (3-hydroxy-3-methylglutaryl-Coenzyme A synthase 2)
- Rcan2 (regulator of calcineurin 2)
- Ap4s1 (adaptor-related protein complex AP-4, sigma 1)

Set: MGS875 Murine age40wk heart abdominal aortic constriction 6mo ranolazine treated 2mo v control GSE25766
Study: GSE25766
